Gene set: AA-32-DP01_1uM
Species: Homo sapiens
Database: Harmonizome dataset NIBR DRUG-seq U2OS MoA Box Gene Expression Profiles
Description: Dose=1uM, 1-(2,4-Dimethoxyphenyl)-3-(2,6-dimethylphenyl)-1-[6-[4-(4-methylpiperazin-1-yl)anilino]pyrimidin-4-yl]urea, SIK1 gene inhibitor targeting SIK2, SIK3, SIK1 (Novartis, 78357808)
Link: https://pubchem.ncbi.nlm.nih.gov/compound/78357808
Set type: drug perturbation
Association: gene-drug perturbation associations by differential expression of gene following drug perturbation
Measurement: gene expression by RNA-seq

Increased expression (17):
KRT81, C11orf24, CSRP1, KRT17, NNMT, ID3, NR4A3, SSC4D, KCNG1, AVPI1, APRT, DDIT4, IL18, VGF, ENO3, INSL4, EFHD2

Decreased expression (22):
MYEOV, ID1, VIM, CAV1, JPT1, CXCL14, CLPTM1L, TPM1, AMIGO2, S100A11, TAGLN, SERPINE1, PDLIM1, TGFBI, COL1A1, WNT11, FOXS1, BMP4, RBP1, CD70, REXO2, GADD45B
